LJP006 HEPG2 24H-torin-1-0.12
Homo sapiens, Enrichr library LINCS L1000 Chem Pert

Set type: genes differentially expressed after treatment with a drug or compound
Resource: https://clue.io/

Up-regulated or higher (49):
- CELF2 (CUGBP Elav-like family member 2)
- TRIM8 (tripartite motif containing 8)
- TLR4 (toll like receptor 4)
- FNDC3B (fibronectin type III domain containing 3B)
- TNFAIP2 (TNF alpha induced protein 2)
- SMAD3 (SMAD family member 3)
- NR2F2 (nuclear receptor subfamily 2 group F member 2)
- VNN1 (vanin 1)
- SFRP1 (secreted frizzled related protein 1)
- MGP (matrix Gla protein)
- PIK3CD (phosphatidylinositol-4,5-bisphosphate 3-kinase catalytic subunit delta)
- ITGB5 (integrin subunit beta 5)
- SATB1 (SATB homeobox 1)
- TGFBR2 (transforming growth factor beta receptor 2)
- CTBP2 (C-terminal binding protein 2)
- MAFF (MAF bZIP transcription factor F)
- CD58 (CD58 molecule)
- PDCD4 (programmed cell death 4)
- SPTBN1 (spectrin beta, non-erythrocytic 1)
- PTPN6 (protein tyrosine phosphatase non-receptor type 6)
- IRS2 (insulin receptor substrate 2)
- CST2 (cystatin SA)
- AKAP12 (A-kinase anchoring protein 12)
- AAK1 (AP2 associated kinase 1)
- TJP2 (tight junction protein 2)
- IFI16 (interferon gamma inducible protein 16)
- ADAM8 (ADAM metallopeptidase domain 8)
- LDHB (lactate dehydrogenase B)
- LRRFIP1 (LRR binding FLII interacting protein 1)
- PIP (prolactin induced protein)
- ICAM1 (intercellular adhesion molecule 1)
- ARL6IP5 (ARF like GTPase 6 interacting protein 5)
- CST1 (cystatin SN)
- DUSP6 (dual specificity phosphatase 6)
- GLRX (glutaredoxin)
- CST4 (cystatin S)
- UBQLN2 (ubiquilin 2)
- PHLDA1 (pleckstrin homology like domain family A member 1)
- RARRES1 (retinoic acid receptor responder 1)
- GREM1 (gremlin 1, DAN family BMP antagonist)
- CCN1 (cellular communication network factor 1)
- NPC1 (NPC intracellular cholesterol transporter 1)
- RELB (RELB proto-oncogene, NF-kB subunit)
- ARHGAP6 (Rho GTPase activating protein 6)
- CCN2 (cellular communication network factor 2)
- XIST (X inactive specific transcript)
- TMC5 (transmembrane channel like 5)
- GOLGA8H (golgin A8 family member H)
- LXN (latexin)

Down-regulated or lower (68):
ABCC5, AGT, B3GNT1, BIRC5, CA2, CCNA2, CEBPA, CEP15, CLIC5, CSTA, CXCL10, CYCS, CYP4B1, CYP51A1, DDIT4, DDX3Y, DHRS2, DLK1, EBP, EMX2, EREG, EZR, FBXO21, FGFR2, FGFR3,
FTH1, FZD5, GCH1, GINS1, GJA1, H1-2, HMGCS1, HMGN3, HMOX1, HPGD, IDI1, IMPA2, ITM2C, MALL, MDK, MLLT11, MN1, MREG, MSMO1, NEB, P3H2, PHGDH, PPP1R3C, PSMB8, PSMB9,
PTPRK, RPS4Y1, SERPINE2, SGCB, SLPI, SQLE, SUB1, TBC1D9, TFAP2A, TFRC, TNNT1, TSPAN13, TSPAN7, TTN, TUBA4A, TUBB2A, UBE2C, WNT5A
